Organism: Homo sapiens
Source: Enrichr library LINCS L1000 Ligand Perturbations
Set type: genes differentially expressed after treatment with a ligand
Resource: https://clue.io/

Up-regulated or higher (146):
XK YES1 YWHAZ ESR1 ASCL1 LAMP1 ZNF160 MPO CHST15 RBM25 RNF167 PTPN12 CXCL13 LMO2 CKAP4 POLE2 MAFB PRKAR1A TMEM176B CDR2L GAS7 MAF IL6ST HOXB2 SUB1
FOLR1 SYBU APOE PTPN11 EPB41L1 CD36 RND3 POU2AF1 SRGN LAPTM5 SFRP4 RPL27A CXCR4 PLBD1 S100A8 MCL1 MATN2 SPTBN1 MBD2 HSP90B1 ATP6V1A RAB40B SPON1 IGHD ELK3
TOP2B HNRNPH1 IGKC ATG3 CTSA CTTN RGS1 ARHGEF3 APOC1 GNS THBS1 KTN1 ANKRD12 VCAN THEMIS2 RPL37A PRRC2C BMP4 STX1A BST2 CRABP2 C1QA ITGA6 FCGR1BP KLHL9
MYB OSMR BEX1 SLC38A1 F3 SLC5A6 FYN ACOT9 WASHC4 LAMB1 PRDX2 ANOS1 CLIC4 LUC7L3 TPD52 NR2F2 UBE3B CAB39 EPCAM DNAJC6 SEC62 RNASE2 SRRM2 NR2F1 IFT57
TGFBR2 S100P SCG5 ARHGDIB ITFG1 RPL38 ABCA1 FGL2 CD24 PIK3C2B SEMA3C LCN2 CHPT1 CYBB DCLK1 CPD CLU GOLGA8A ITGAM HLA-DPA1 SYT17 N4BP2L2 FKSG49 PRKAR2B FOXO1
ARID4B ZBTB18 SORL1 HEATR1 EIF5B NPTX2 TOP1 NFIB ATP8B1 NEFH SLC25A16 GSN ACSL1 GOLGA8B USP6NL CHI3L1 CA2 SCARB2 KCTD12 NQO1 MARCHF6

Down-regulated or lower (155):
FOXG1, CDK2, DIPK1A, KRT19, SI, FOS, DCK, RBBP8, MARCKSL1, TP63, IGFBP7, STK26, PTPN6, FBXL12, ITM2A, ENTPD3, FKBP11, MKNK1, PMM2, FABP6, SLC4A4, CYB5A, KRT6B, FAM111A, NGRN,
MYBL1, CKB, FOLH1, STAT1, AMIGO2, GSPT2, HBB, TAGLN, ALDOB, MTA1, DNTT, RLN2, SLC6A8, TMSB15A, SIK1, C1GALT1, KRT14, MAGED1, DMBT1, RLN1, GSTO1, H1-10, KCNMA1, JADE2, ZNF586,
ID1, RAMP1, DERA, SERPINA1, SLC25A46, PRUNE2, SLC25A14, MAST4, CREB3L2, HMGN3, TTN, IL11RA, GALE, CD99, MACF1, SPARC, DLK1, SPRR1B, PFN2, FGFR3, ID3, CCDC85B, NPRL2, PRAME, ADA,
RPA3, USP13, ISG15, FMO5, EZH2, HPGD, MEIS2, DEFA5, CALU, NFKBIB, MCAM, S100A2, ATP11B, ANXA10, COL8A2, MAP4K4, FXYD3, SIVA1, HAS2, BCHE, P3H2, LMCD1, CNN1, NKX3-1, TPM2,
DMD, DIAPH1, GSTZ1, TSPAN8, CALML3, NXN, LOC100505650, DFFB, TNFAIP2, PKIA, MAL, CREB1, SEPTIN11, TNC, NDN, FN1, ADH5, TMPRSS2, PLEKHB1, GALNT3, RPS6KA5, ALDH7A1, RBFOX2, DHRS2, CRIP1,
RAMP3, COL6A2, TMEM47, KRT7, DHRS7, PKP1, ZDHHC4, PELI2, DAPK1, KCNJ15, INHBA, CTNND1, KLHL7, TRIM29, KRT5, ST18, MAOA, CEACAM1, INAVA, ATF3, CXCL10, SLC14A1, USP11, GADD45B, SERPINA6,
TNFSF10, PLPP1, NTS, CD44, PDLIM5

Gene list: EPG-MCF7
